Organism: Homo sapiens
Source: Enrichr library LINCS L1000 Chem Pert
Set type: genes differentially expressed after treatment with a drug or compound
Resource: https://clue.io/

Up-regulated or higher (42):
ABI2, ACOT9, ADA, AICDA, ALDOB, AMDHD2, AP2S1, ASAH1, ASGR2, ATP1A1, ATP6V1E1, BHMT, BRCA2, CCNF, CD40, CD86, CDHR1, CELF2, CHN2, CLDN7, CNPY2, DBH, DTL, ELOVL5, EMILIN1,
EPHA7, ERLIN1, G3BP1, GAP43, GAS2, GNAT1, HDC, KCNA6, MBNL2, PIP4K2C, PROS1, PTK2B, SH3BP5, SNHG20, SPATA6, SYNGR3, TWF2

Down-regulated or lower (42):
- ABR (ABR activator of RhoGEF and GTPase)
- ACOX1 (acyl-CoA oxidase 1)
- API5 (apoptosis inhibitor 5)
- APOE (apolipoprotein E)
- APOF (apolipoprotein F)
- ARMH3 (armadillo like helical domain containing 3)
- C2CD2 (C2 calcium dependent domain containing 2)
- CAPN9 (calpain 9)
- CARTPT (CART prepropeptide)
- CCDC33 (coiled-coil domain containing 33)
- CD4 (CD4 molecule)
- CDKL3 (cyclin dependent kinase like 3)
- COL4A3 (collagen type IV alpha 3 chain)
- DYRK2 (dual specificity tyrosine phosphorylation regulated kinase 2)
- EDA2R (ectodysplasin A2 receptor)
- FAM120A (family with sequence similarity 120 member A)
- FUBP1 (far upstream element binding protein 1)
- GINS2 (GINS complex subunit 2)
- GJB3 (gap junction protein beta 3)
- GRIN1 (glutamate ionotropic receptor NMDA type subunit 1)
- HSPA1A (heat shock protein family A (Hsp70) member 1A)
- IFT81 (intraflagellar transport 81)
- ITGA2B (integrin subunit alpha 2b)
- KEAP1 (kelch like ECH associated protein 1)
- KERA (keratocan)
- LEPR (leptin receptor)
- LOC100508797
- LPCAT4 (lysophosphatidylcholine acyltransferase 4)
- NALF2 (NALCN channel auxiliary factor 2)
- NEU2 (neuraminidase 2)
- NHLRC2 (NHL repeat containing 2)
- NQO2 (N-ribosyldihydronicotinamide:quinone dehydrogenase 2)
- PPP1R14B (protein phosphatase 1 regulatory inhibitor subunit 14B)
- PREPL (prolyl endopeptidase like)
- PTPRK (protein tyrosine phosphatase receptor type K)
- RFX1 (regulatory factor X1)
- RPA1 (replication protein A1)
- RREB1 (ras responsive element binding protein 1)
- TCF12 (transcription factor 12)
- WASHC3 (WASH complex subunit 3)
- XK (X-linked Kx blood group antigen, Kell and VPS13A binding protein)
- YRDC (yrdC N6-threonylcarbamoyltransferase domain containing)

Gene list: CPC012 MCF7 6H-BRD-K21672423-10.0
